Organism: Homo sapiens
Source: Harmonizome dataset Tahoe Therapeutics Tahoe 100M Perturbation Atlas
Set type: drug perturbation
Association: gene-drug perturbation associations by differential expression of gene following drug perturbation
Measurement: gene expression by RNA-seq

Increased expression (100):
HSP90AA1, SLTM, B2M, TMSB10, IFI6, CAV1, LMO7, SEC61G, RPLP1, CD55, ARIH1, MYO1E, MYOF, S100A10, TES, RPL12, CXCL8, EGFR, EIF1, S100P, LOC102724023, KCNMA1, ELL2, RPS3, RPL34,
RPL35A, RPS19, EIF2AK2, AREG, CST3, RPL31, YBX3, CD163L1, NR4A3, IRS2, HSPD1, RPL23, RPLP0, RPS27, CIB1, RNF213, RPS14, RPS17, RPS8, FOS, SLC25A37, RPL30, MX1, RPL37A, SP100,
RPL17-C18orf32, RPS29, RPS6, COXFA4L3, FOSL1, DAPP1, RACK1, ALCAM, CEMIP, TSC22D2, HLA-B, RPL32, ANKRD12, RPL35, RPL11, S100A11, PSMA7, RPL19, YWHAZ, SEMA3C, KRT18, PARP14, RPS12, NSUN6, CALM1,
CCSER1, ATP5F1E, EZR, CAPZA2, TPI1, LAMB3, RPL36, BTG1, RPLP2, NR3C1, SIK3, RASAL2, ASTN2, ATF4, IFI44, MAP3K13, GPC5, MT2A, KRT7, LDHA, SERPINB1, DNAJC1, NFKBIA, IFI44L, FAM107B

Decreased expression (100):
ASPH, MCTP1, ERO1A, TXNRD1, HSP90B1, UBC, MCL1, LRP1B, THSD4, PTPRM, CYP24A1, PKM, HSPA5, PHLDA1, SHANK2, CANX, CAMTA1, AGAP1, PTGS2, GSK3B, USP34, VOPP1, VCL, DYNC1H1, PPFIA1,
SLC7A11, NDRG1, P4HB, CES1, TNRC6B, AHNAK, LGALS12, BRWD1, RICTOR, DNAJC3, PDIA3, TMEM165, PABPC1, SOD2, FNDC3B, BIRC6, TBC1D22A, ANKRD11, KDM3A, NABP1, HYOU1, MYH9, ITGB1, LPP, NAMPT,
TBC1D8, INTS6, PGK1, PTPN12, ZC3H11A, ZMYM2, ACTG1, PDE4D, PRKCA, KCMF1, LRP12, MED13L, DOCK5, FOXP1, EFNA5, TRAPPC9, RALGAPA2, PPP6R3, NCOA2, ARHGEF12, RERE, ZBTB20, HDLBP, MAML3, ZFC3H1,
FTH1, WDR45B, CCNL1, CEACAM6, RAB1A, PTPRJ, TLK1, LRBA, OGA, BBX, NBAS, SMYD3, UVRAG, USP9X, ZKSCAN1, ANKHD1, SOS1, SPAG9, PTK2, RAB10, EIF4A2, PLEC, TAS2R14, APLP2, VPS13B

Gene set: Bentamapimod_NCI-H1573
Bentamapimod perturbation in NCI-H1573 cell line (Tahoe Therapeutics)
